Organism: Homo sapiens
Source: Harmonizome dataset CMAP Signatures of Differentially Expressed Genes for Small Molecules
Set type: small molecule perturbation
Association: gene-small molecule associations by differential expression of gene following small molecule perturbation
Measurement: gene expression by microarray

Increased expression (99):
ABCB6, ACSBG1, ADGRA2, ADH1A, AIM2, ALDH1L1, ALDOB, ARHGAP44, ATAT1, ATN1, ATP11A, ATP2B3, BBC3, BTF3P11, CALML3, CD6, CDHR2, CDK13, CEBPA, CES1, CHRNG, CMA1, CNGB3, COL14A1, COL8A1,
DAAM2, DESI2, DMC1, DPF1, ENPEP, ERG28, ERN2, ESR1, FBXW10B, FILIP1L, FLI1, GATA2, GNAT2, GP2, GREB1L, HTR5A, ICOSLG, IL2, IRX4, KCND3, KIDINS220, KIF21B, KIR3DS1, KMT2A, LLGL1,
LRP1, LY6D, MAPRE3, ME1, MEAK7, MEGF8, MELTF, NAG18, NDRG2, NEFM, NHERF2, NPY5R, OR10J1, OR1D2, OXCT2, PAX2, PCSK6, PDLIM3, PIK3R4, PKD1L1-AS1, PRM1, PRUNE2, PTGER3, PXN, RAB6A,
RBFOX1, RPL7, RUNX1, SEMA3G, SFTPB, SLAMF7, SLC18A1, SLC5A2, SPAG8, SPN, SYT13, TBX10, TBX6, TK2, TLR4, TNFRSF9, TNS4, TRIM15, TRMT1, TTC22, UPK2, UTY, ZMYND8, ZNF440

Decreased expression (98):
ST3GAL5 ZBED1 PRKAA2 CADPS2 PDP1 SSR3 WNT10B ZNF350 SLC46A3 ALDH3A1 MMP1 PAK3 NUDT1 STK16 MIS12 AEN LINC00597 APOBEC3B TSPAN8 LDAF1 CARHSP1 NFIX YEATS4 EDIL3 SEC61B
H2BC9 PBLD BEX1 CWF19L1 ZNF768 IL7R GNPDA1 KRT15 SMG1 MED4 SFT2D2 IFI6 C5 CNDP2 H2AJ H4C3 IER3IP1 CTNNBL1 H1-4 CEMIP2 TEDC2 GCHFR POLR2J2 ZNF770 CYP20A1
BTBD8 RNF125 SERINC5 PTX3 POLR1F PPP4R3B WDR25 CDIPT MFSD6 IGSF3 DCBLD2 DZANK1 SPIN1 H1-3 GUSBP3 NOL10 EFNA3 RP2 ATAD5 REV3L ZNF778 NABP1 ANAPC10 CCDC88C CRIP1
TAF15 WWC2 KIF3A DTWD1 USB1 PMCH CFD RPS14P3 BCL2A1 TM6SF1 PERP CLDN4 ACTR8 UNC119 CLSPN GATC SMAD5 TRPV1 HSD17B8 HAUS6 INF2 ZC3H4 CRISPLD2

Set: medrysone-4266
